# RB1 KD human GSE50532 sample 654

Organism: Homo sapiens
Source: Enrichr library Gene Perturbations from GEO
Set type: genes differentially expressed after knockdown, knockout, mutation or overexpression of the named gene
Resource: http://www.ncbi.nlm.nih.gov/geo/

Up-regulated or higher (319):
A2M, AAMDC, ACBD7, ADGRA1, ADRB3, AKAP9, AKR1C2, AMY2B, ANKRD26, ANO5, AOPEP, APOBEC3G, APOC1, APOE, APOM, ARHGAP36, ARHGAP42, ARL15, ARMC12, ARNT2, ARRDC3, ASPG, ATAD5, B3GNT5, BAZ2B,
BLTP1, BMP5, BPIFB4, BRI3, BTBD8, BTLA, C17orf58, C21orf91, C6orf136, C9orf50, CARD16, CARD18, CASP1, CASP8AP2, CASZ1, CCDC88A, CCP110, CD109, CD300LF, CD33, CDK1, CDKN2A, CDR1, CEP126, CEP152,
CEP170P1, CES5A, CGRRF1, CHM, CIRBP-AS1, CLGN, CLIC2, CLRN2, CNGA4, CNTNAP2, COX7B, CPE, CPLANE1, CPSF4L, CSTA, CXXC5, CYP24A1, CYP27C1, CYP2A13, CYP4Z1, DBI, DIAPH2, DIP2C-AS1, DLEU2, DMXL2,
DPYSL5, DSCR4, DUSP10, DYNC2H1, DYNLT3, EEA1, EHHADH, FAM111B, FAM124B, FAM169A, FAM81A, FBXO24, FEZF2, FGD6, FHIP1A, FLJ16171, FLJ25694, FLJ25715, FLJ34521, FOXO3, GABPA, GASK1B, GBA1LP, GCC2, GDF15,
GHR, GK3, GLCCI1, GNRH1, GOLGB1, GPR31, GRAP, GRIN2A, GUCY1A2, H2BC13, H4C3, HAS2, HBD, HCG4, HMGB1, HPSE, HSD3BP4, HSP90AB5P, HYPK, IDI2, IFT25, IMP3, INKA1, INPP5D, INS-IGF2,
IRAK1BP1, ISLR, ITGB8, KCNA2, KIAA1586, KIF14, KIR3DS1, KITLG, KLHL4, KLRC4-KLRK1, KNL1, KRTAP10-5, KTN1, LAMA4, LBH, LCN9, LGALS8-AS1, LGR5, LIN7A, LINC00216, LINC00917, LINC02875, LOC100130331, LOC100507388, LOC645752,
LPL, LRMDA, LRRC3, LRRCC1, LRRN1, LTA, MAB21L3, MAF, MALAT1, MAP1B, MAP4K1, MAT1A, MIR2110, MIR30A, MIS18BP1, MKI67, MMRN2, MND1, MNS1, MRAP2, MRTFB, MT1F, MT1G, MUC1, MXD1,
MYO3A, MYPN, N4BP2, NAALAD2, NAV2, NEXN, NKX2-2, NLGN1, NMU, NOL7, NSG1, NSG2, NSRP1, NXPH2, ODF2L, OFD1, OR10J3, OR10P1, OR10S1, OR12D2, OR1L8, OR2L8, OR3A4P, OR4N3P, OR56A3,
ORC3, PAGE2, PAGE5, PCM1, PDE5A, PDLIM1, PGAP1, PHF3, PIERCE1, PIH1D2, PIK3C2A, POLK, PRADC1, PRR16, PRR23A, PSG2, PSIP1, PYGO1, RAB27B, RAB3C, RAD50, RBBP8, RBP7, REEP3, RETNLB,
REV3L, RFX7, RNU5A-1, RNU5B-1, RNU5E-1, ROCK2, S100A4, SAA1, SAA2, SAXO6, SCAF11, SCARNA10, SENP7, SEPTIN3, SESN1, SGCG, SHISA2, SIGLEC8, SLC27A2, SLC30A2, SLC52A3, SLN, SLPI, SMAD2, SMC2,
SMIM14, SMIM45, SNORA22, SNORA50A, SNORA59A, SNORA65, SNORA70C, SNORD116-24, SNORD32B, SNORD3D, SNORD57, SOD3, SREK1, STAG2, STARD7-AS1, STK32A, STKLD1, SYNE2, SYT1, SYT14, SYT14P1, SYTL2, SYTL5, TAS1R2, TAS2R20,
TBX22, TBX6, TCEAL2, TFF1, TGM5, THSD7B, THUMPD3-AS1, TLCD4, TMEM176B, TMEM37, TMEM74, TOP2A, TOX, TOX3, TPR, TRIB2, TRIM2, TRIM48, TSLIG1, TUBB2A, TYMS, UCN3, VAMP8, VPS13C, WASHC3,
WFDC3, ZBED11, ZBED8, ZBTB44, ZC2HC1A, ZDBF2, ZEB1, ZGRF1, ZNF28, ZNF329, ZNF345, ZNF487, ZNF626, ZNF654, ZNF677, ZNF711, ZNF721, ZNF761, ZSCAN31

Down-regulated or lower (281):
ADAM20P1, ADAMTS1, ADAMTS6, ADAMTSL1, ADCY10P1, ADGRB3, ADGRL4, AGBL2, AICDA, ALOXE3, ANKRD13A, ANKRD18A, ANKRD30BL, ANP32A-IT1, ANTXR2, AOX1, AR, ARHGDIB, ARL14EP, ASB1, ASB10, ATP2A2, ATP9B, ATXN10, BCL2A1,
C1orf74, CALB2, CCBE1, CCDC159, CCDC80, CCL2, CCL20, CCN2, CD22, CD4, CD40LG, CDC42SE2, CHRNA2, CLDN12, CLDN17, CORO2B, CPEB4, CPOX, CTAGE7P, CXCR4, CYP2F1, CYP4X1, DAW1, DCLK1, DDHD1,
DEFB103B, DHRS9, DHX35, DOCK4, DPP8, DUSP1, EDN1, EMP1, ENTPD7, EPG5, ESM1, ETS1, EXTL1, F2RL2, FAM216A, FCER1A, FGF1, FGF5, FLJ32742, FLJ44874, FLJ44896, FLJ45825, FLJ45950, FMO2, FOXR2,
FRMPD4, FSHB, GCKR, GEM, GFRA1, GIPC1, GPAT3, GUCY2F, H2BC17, H2BC18, HBEGF, HERPUD2, HIPK2, HP, IGHG4, INSL4, INTS4, IQCF1, ITPRIP, JAG1, JAML, KIFBP, KLHL33, KRT34, KRT6A,
KRT6B, KRTAP2-3, LAMC2, LCE2C, LIAS, LIMK1, LINC01356, LINC01366, LINC02901, LINC02914, LOC100131541, LOC100133299, LOC100134317, LOC101928673, LOC157740, LOC441233, LOC494127, LOC643406, LOC643659, LOC645188, LOC731157, LPXN, LRIG2, LUZP1, LYPLA1,
MAP2, MGAM, MIR218-1, MIR29A, MIR31HG, MIR331, MIR34A, MISO1, MMP2, MOK, MPP4, MSS51, MYC, NAT10, NCF4, NEDD4L, NETO1, NKAIN2, NLRP10, NLRP3, NRG3, NSUN4, NTM, ODAPH, OMD,
OMG, OR2S2, OR2T27, OR4C16, OR51B5, OR51I2, OR52K3P, OR6B2, OR6C75, OR6F1, OR6V1, OR8G1, PAEP, PAFAH2, PAX8-AS1, PCDHA11, PDCD1LG2, PDLIM5, PDZD2, PLAUR, POLR1B, PRCC, PRRG3, PRSS54, PSAPL1,
PSME3IP1, PTCD1, PTPN14, PTX3, PUS3, PXDNL, QSOX1, RAC2, RASA3, RASSF4, RB1, RBBP9, RBSN, RGS4, RNF138, RNF144B, RPL21P44, RPP14, S100A16, SCG5, SERPINB7, SERPINE1, SH3BP5L, SLC10A5, SLC15A1,
SLC19A2, SLC1A1, SLC9B2, SMAD5-AS1, SMAGP, SNORA14B, SNORA29, SNORA30, SNORA80E, SNORD115-33, SNORD116-26, SNORD12C, SNORD25, SNORD50B, SNORD56B, SNORD59B, SNORD80, SNTN, SNX20, SNX29P1, SP6, SPINK9, SPP1, SPRR2E, SRGN,
SSMEM1, ST7L, STAMBP, STX12, SYP, SYTL3, TAAR8, TAFA2, TAGLN, TAS2R10, TBC1D24, TBC1D30, TGFBR2, TMEM154, TMEM229A, TNF, TNFRSF21, TRGV7, TRMT44, TRPC4, TSPAN9, TTC19, TUFT1, TXNIP, UBXN10,
UGT2B4, UPK2, UQCRB, VESTAR, VSIG1, WDFY2, WDR3, WDR55, ZCCHC4, ZNF157, ZNF230, ZNF25, ZNF256, ZNF284, ZNF285, ZNF29P, ZNF304, ZNF398, ZNF443, ZNF45, ZNF503-AS2, ZNF542P, ZNF566, ZNF582, ZNF585B,
ZNF705A, ZNF791, ZNF823, ZNRF3-AS1, ZSCAN26, ZXDB

Study: GSE50532
